CPC014 NPC 24H-gr-103-10.0
Homo sapiens, Enrichr library LINCS L1000 Chem Pert

Set type: genes differentially expressed after treatment with a drug or compound
Resource: https://clue.io/

Up-regulated or higher (138):
ABHD2, ADAMTS8, ADD3, ADRA1A, ADRA2A, AGPAT5, ANKRD12, ANXA2P1, AOX1, APOOL, ARG2, ARHGEF10, ATP2A3, AURKA, BAHCC1, BRD3OS, BSPRY, BTF3P11, C5, CACNB2, CAD, CALM3, CCL25, CCND1, CCP110,
CDK10, CLCNKB, CNMD, CSK, CTRB2, CYP2R1, DDX31, DICER1, DPM2, DTL, DVL1, ECD, ESR1, ETF1, FERMT2, GFI1, GNL3L, GOLPH3, GSAP, HADHA, HFE, HIC2, HINT1, HNF4G, HSP90B1,
HTR5A, HUS1, IL6ST, INHBE, INVS, ITGA2B, ITGB5, ITPKC, JPT2, KCNJ5, KCNMA1, KDM5B, KRT16, KRT19P2, KRT84, MAP2K2, MAP2K3, MBNL1, MEIS3P1, MELK, MLNR, MT1G, MTMR7, MVB12B, NBR1,
NCR3, NEMP1, NPHS1, NPY, NQO2, NR0B1, NR0B2, NREP, NRP2, NSUN6, NTRK2, NUDT9, ORC1, PATJ, PHGDH, PLSCR2, PLXDC1, POLG2, POLR1HASP, PPCDC, PRDX6, PSTPIP2, PTH, PTK2B, PTPN21,
QKI, RBMS1, RER1, RFPL2, RFX1, RGS10, RGS2, RNASEH2A, SLC29A1, SLC30A10, SLC3A2, SMC1A, SOD2, SPINK2, SQLE, SRC, SRPK3, SUB1, TBC1D1, TBX10, TBXA2R, TCP10L3, TFCP2, TGFBR2, TM4SF1,
TMPRSS3, TNFRSF11B, TNPO2, TOX4, UTP14A, VEGFA, ZNF10, ZNF586, ZNF839, ZNF93, ZNRF4, ZP2, ZRSR2

Down-regulated or lower (184):
ABCF3, ACAP1, ACKR4, ADAM23, ADAM28, ADAMTS7, ADCY2, ADGRB3, ADGRE5, AICDA, AJAP1, AKR1C1, AKT1, ALAS1, ALDH18A1, ALDH3A2, ALDH6A1, ANKRD26, AP4E1, APPBP2, APRT, ARHGAP25, ARHGAP28, ARHGAP33, ARPP19,
ASAP3, ASPH, ATP5MJ, ATP6V0A2, BAD, BHLHE40, BID, BLCAP, BMP1, BMP5, BNIP3L, BTBD7, C1QBP, C2CD2, CA12, CACFD1, CACNA1G, CACYBP, CADM4, CALM1, CALM3, CALML5, CALR, CAPRIN2, CASP3,
CASP7, CBFA2T2, CCDC40, CCDC81, CCN2, CCNA1, CD164, CD27, CD59, CD7, CDC25A, CDK2, CDKN2D, CDSN, CEBPE, CENPN, CHD7, CHKA, CHRDL1, CLTCL1, CMA1, CNOT4, CNPY2, CNTLN, CNTNAP1,
COL10A1, COPB2, CRK, CRYBB1, CRYBB2P1, CSE1L, CYP1A1, CYP2A7, DCUN1D4, DDR1, DEGS1, DEPDC5, DFFB, DHRS2, DKK3, DLGAP1, DNAJC9, DPT, ECPAS, EEA1, EEF1D, EGR4, ELAVL1, ELP5, EMC9,
EPS8, EPX, ERBB2, ESRRA, EXOC3, FAM149B1, FAM162A, FAM163A, FBN1, FBN2, FBXL12, FBXO11, FBXW7, FGF2, FGFR1, FN3K, FRMD4B, GATA4, GBE1, GGA1, GHRHR, GMNN, GNB5, GRK3, GTF2H5,
GUK1, HBB, HFE, HLA-DQB1, HNF4A, HNRNPL, HTR3B, IGFBP1, IKBKB, IKBKE, ILK, ITGB3, KDM5A, KIAA0319L, KIFBP, KYAT3, LINC00574, LSR, MSH6, MYL9, NAV2, NAXD, NET1, NGRN, NPBWR2,
NPR2, NR2F6, NR3C2, NTRK2, PMP22, PMPCA, PNKP, PNLIPRP2, POP4, PRKACA, PSMA7, PTK2, PUF60, QTMAN, RAB27A, RADX, RPL39L, SCAND1, SENP6, SINHCAF, SKP1, SLC1A1, SLC35F2, SRC, ST3GAL6,
STAMBP, STAT5B, TEDC2, TGFBR2, TIMM17B, TJP1, TOP2A, VPS28, ZMYM2
